# Akt1 knockout mouse GSE39699 sample 1979

Organism: Mus musculus
Source: Enrichr library Gene Perturbations from GEO
Set type: genes differentially expressed after knockdown, knockout, mutation or overexpression of the named gene
Resource: http://www.ncbi.nlm.nih.gov/geo/

Up-regulated or higher (409):
Adgrg5, Or12d2, Slc30a8, Armc12, Slc15a2, Or4c114, Gm9961, Wdr38, Or4f7, Tmem232, Tmem247, BC038268, Mpp3, Vmn1r196, Mroh4, Trim10, Sval2, Acp7, Zfp941, D630003M21Rik, Slc16a7, Ism1, Dnai2, Ftx, Or5p61,
Or10j27, Or1e31, Or4k36, Vmn1r80, Or10s1, Or4c110, Or10ad1c, Or4b1c, Plac8l1, Tes, Or5an1, Or8b57, Glp1r, Or51h5, Or5v1b, Nxnl2, Clec2l, 4930503B20Rik, Gabrp, Pax4, Pax7, Sh3gl3, Akap4, Ecel1, Gm12100,
Dbpht2, Slitrk4, Ccdc54, Krtap19-9b, Scgb1a1, Zfp558, Vmn2r61, H1f3, Cd300lf, Tas2r118, Cdh22, Or5c1, 4933402D24Rik, Omp, Rhcg, Spmip10, Or6c5, Vmn1r82, Or4c15, Prl3d1, Plcd4, Necab3, 1700116B05Rik, Or1e26, Mmp10,
1810019N24Rik, Kcna2, Or1n1b, Mup8, Usp17la, Or2ag1, Or2w25, Or2w2, Bpifb5, Cimip1, Zc3h11d, Togaram2, 1700041C23Rik, Lmx1b, A930005C09Rik, Or2y1c, Tas2r140, Or51q1c, Or6c203, Smg8, Kndc1, Cgref1, Mcpt4, Slc13a5, Trhr2,
Spata31d1e, Adra2a, Nipsnap3a, Or2v2, Vstm2l, Spink2, Rtp1, Or51l14, Vmn1r195, Lrrtm1, Or13n4, Or14j2, Or8b54, Prss3b, Dlx4, Lrfn1, Kirrel2, Fcamr, Prss56, Igfl3, Cfap144, Krtap12-1, Ovch2, Pate5, Trav5-4,
Csta2, Dyrk4, Lypd3, Or9k2, Or4f53, 4930590J08Rik, Dgat2l6, Enox1, Cort, St8sia2, Nppc, Defb3, Sft2d1, Art2a, Gm6787, Gpr33, Or5b3, Iglon5, Agtr1b, 4933432I09Rik, Cela3b, Capn11, Crisp3, Hmgcll1, Wnt10a,
Htr6, Trav13-5, Lepr, Tbx4, Fgf20, Gata3os, D930017F01, Pwwp3b, B930095I24Rik, Cd177, Syt17, P2ry4, Cd96, Speer1m, 2310043M15Rik, 4930465K10Rik, Erich5, Hspa1l, Or6c211, Slc5a5, Or1f12, Tdh, Krtap5-3, Mup6, Ccr10,
Baiap2l2, B930068K11Rik, Rho, Syce1l, Padi6, Serpine2, 1810065E05Rik, Amer3, Drgx, Or8g37, 4930448D08Rik, Acot10, Pdia2, Or4e1, Or8u9, Or2a51, Mab21l4, Syce1, C2cd4a, Trav9n-2, Vmn2r-ps54, Tns4, 8030498J20Rik, Lce1a1, Or5g9,
Or2y6, 1700128E19Rik, Rhov, Magea5, Or1e23, Vmn1r69, Grpr, BC061194, Or2n1d, Tacstd2, 4930591A17Rik, Prss58, Cacng4, 9430021M05Rik, Or1j12, Magea3, Or8g17, Serpine3, Tnfrsf22, Tpsb2, Or10am5, Or10p21, A330032P22Rik, Prss27, 2610307P16Rik,
Atp13a4, Vmn1r51, Scgb1b27, Gpr101, Il11, 4930407I10Rik, Cldn10, Gucy1b2, Or5t18, 1700019J19Rik, Or10j2, Prop1, Asphd2, Cabp1, Gm9, Vmn1r54, Slco1c1, Mc1r, 5730410E19RIK, Fbxo27, Cdhr3, Gm5148, Fundc2b, Cmtm5, Samt2b,
Or8d23, Cidec, Slc32a1, Snapc1, Fa2h, Higd1b, Comp, 1700067P10Rik, 4930509H03Rik, Or5k14, 1700082M22Rik, Patl2, Cst11, Taar4, Or2y11, Stfa3, A130074J08Rik, Mgat4d, Or8h7, Cox4i2, Rab44, Ttc22, Catsperg1, Or4k45, Actrt3,
Slc15a1, Slc24a4, Enthd1, Or1j15, Gm9779, Or52h9, Or6c1b, Cyb5r2, Cfap90, A230051N06Rik, Mapk8ip2, Ssb, Krt71, Tex22, Prl, Tmed9, Or5p72, 5830418P13Rik, Spata17, Or2z9, 1700029M20Rik, B930042K01Rik, Ppfia3, Or12e9, Mycn,
Cpne6, Apoa4, Vmn1r227, Atp8b5, 1700025O08Rik, 9530056K15Rik, Casp14, Agap2, Grin2c, Tcl1, Or6c8, Hbq1a, Or7c70, Adam2, C530036F05Rik, Or10q12, Prr22, Krtap20-21, Atp10a, Hbb-y, Or56b2, 1700020N15Rik, Adam30, Or5p55, Mog,
Spmip11, Lcn6, Crxos, C130036L24Rik, Dmrta2, Or51ah3, Tas2r107, OLFR43, 1700101I19Rik, Cstl1, Orc1, Or10c1, Triqk, Dusp29, Vmn1r13, 4930517O19Rik, Or4b1, Serpina9, Igdcc4, Or3a1b, 4930511A02Rik, A430093F15Rik, Trpc6, H2bc22, Gm19466,
Gcsam, Ppp1r27, Scd3, Loxl4, Npas2, Atp12a, Mrgprh, Golga7b, Or13c25, P2ry10b, Ptgds, Gzmd, Frmpd1, Fbxw22, Chga, Tfap2a, 1700016H13Rik, Ceacam20, Lefty2, Or7g20, Ly6m, 6030468B19Rik, AW552889, Snai3, Cd300lb,
1700020L13Rik, Or4k48, Tomm20l, Ptchd1, Abcg4, Or10g6, Or8h9, Platr26, Vmn1r230, Myoz3, A130023I24Rik, Fgf17, 4930473O22Rik, 4930587E11Rik, Klrg2, Gpbar1, Or2ak5, Tpsg1, Gm16897, Tas2r135, Ccnb1ip1, Mybphl, Eif1ad15, Defb29, Rem2,
Tff1, Cpb1, Banf2, 1810007D17Rik, Foxi2, Cib4, Or2a54, Or4k38, 4930433I11Rik

Down-regulated or lower (191):
1600017P15Rik 1700003F12Rik 1700008O03Rik 1700025L06Rik 1700029N11Rik 1700066J03Rik 1700092C02Rik 1700108J01Rik 2010110G14Rik 2210418O10Rik 2310007H11Rik 2610300M13Rik 2810038D20Rik 2810404F17Rik 4921508D12Rik 4930474M22Rik 4930539C22Rik 4930578I06Rik 5033418A18Rik 5930438M14Rik 6330411D24Rik 6430584L05Rik 6720474J12Rik 9330153N18Rik A130012F09
A130013F12Rik A230059G12Rik A230083G16Rik A330035P11Rik A430072C10Rik A830036E02Rik A930038B10Rik Actn2 Adam6a Akap5 Alox8 Amz1 Arhgef4 B3gnt3 B630006K09Rik Baiap3 Barx1 BC048502 Bcl6 Bend6 Bmerb1 Bpi Btg4 C030017G13Rik C2cd4b
C430019N01Rik Camp Ccdc82 Ccl12 Cd70 Cdrt4 Ceacam12 Cfd Chrna5 Ckmt2 Cltrn Clvs2 Cmtm2b Coro6 Cstpp1 Cxcl3 Cyct Cyp7a1 D030005H02Rik Defb6 Dlx6 Dnah11 Dppa3 Edn2 Etv2
F830045P16Rik F930017D23Rik Fam89a Fbxw18 Frmpd3 Fsip1 Fxyd7 Gal3st4 Glt6d2 Gm10322 Gm12408 Gm3740 Gm9615 Got1l1 Gpr176 Grm1 Hamp2 Hoxaas3 Igk-V4 Igkv3-4 Itgbl1 Kap Kcnh3 Kcnj1 Kif2c
Klra8 Mafa Krtap5-2 Lce1d Lce1f Lgals2 Lingo3 LOC102632160 LOC102633112 LOC102634061 LOC102640237 LOC102640545 LOC102640815 LOC238440 LOC628062 Lrit2 Lrrc7 Lrriq4 Lrtm1 Lypd6b Mb Mmp12 Mmp3 Mpp4 Myh6
Myom3 Nek11 Npy5r Nr2e1 Ntf3 Ntrk1 Nxf2 Or10j5 Or13a26 Or13a28 Or2t6 Or2y1e Or4a74 Or51v8 Or52e15 Or56b1 Or5w17 Or7g33 Or7g34 Or8a1b Or8k38 Or9m1 Pdcd1 Pdxp Ppm1n
Pramel4 S100a7l2 Samd15 Serpinb11 Sertad4 Shox2 Slain1 Slc26a4 Sorbs2os Spdya Spink12 Stc2 Stx1b Sult2a3 Sult2a4 Sult2a5 Sult2a6 Syce3 Sycp3 Tagln3 Tas2r102 Tas2r130 Tbx3os2 Tcp11x2 Tcra
Tent5d Tiam2 Tmem156 Tnfsf4 Tnni3 Ubap1 Ugt1a9 Upp2 Vdr Vil1 Vmn1r16 Vmn1r83 Wee1 Xlr5c Zbbx Zfp334

Study: GSE39699
